Organism: Homo sapiens
Source: Enrichr library LINCS L1000 Chem Pert
Set type: genes differentially expressed after treatment with a drug or compound
Resource: https://clue.io/

Up-regulated or higher (13):
ANK2, CAST, FUBP1, IER3, IFRD1, LAMC3, NOX4, NRP2, ZNF839, ZNF93, ZNHIT1, ZNRF4, ZRSR2

Down-regulated or lower (10):
HLF, AKR1C1, URI1, FRS2, KLF3-AS1, CCHCR1, CASKIN2, SATB1, CORO1A, RALGDS

Gene list: CPC004 PC3 6H-diloxanide furoate-10.0
